# Camostat-Mesilate

Organism: Homo sapiens
Source: Enrichr library LINCS L1000 Chem Pert Consensus Sigs
Set type: genes differentially expressed after treatment with a drug or compound
Resource: https://maayanlab.cloud/sigcom-lincs/#/Download

Up-regulated or higher (244):
SMAD1, MRPL12, GABRE, TKT, BMPR1A, KANK2, TNFRSF17, MLXIP, FBXO9, MAGEA6, ALDH1A3, SHC1, ABCC4, PRAME, PEX11A, SORD, TOP2B, LMNB1, C7, FPGS, CRKL, NREP, DEGS1, MDK, COL7A1,
REEP1, SUCLG2, CXCL11, MPRIP, FABP6, COL16A1, MYBL1, CASP10, NYNRIN, SELENBP1, ADAMTS1, DEFB1, ITGAV, GSPT2, PLAT, ZMYND8, TNFAIP2, NFKBIA, SLC7A5, RHOBTB3, LY6E, RAMP1, GPAA1, EPHB2, ITPR3,
SLC25A1, PTK2B, ARPC1B, KDM5D, RUBCNL, ID3, TIMELESS, APOL1, PRKCQ, NKX3-1, PTCH1, CLGN, IL11, MEIS1, LTB, NPY, GATA2, MYBL2, STAT3, KIAA0513, OSMR, SCNN1A, COL4A2, WIPF1, AIM2,
PSMD3, EMILIN1, ARNT2, AKT1, EHBP1L1, SEL1L3, STMN2, CKB, TNFAIP8, SLC38A1, SCD, LSM8, IDH1, MYLK, LSM5, AKR1B1, FASN, DNAJA1, POU2AF1, MSH6, IRS2, HHEX, ODC1, USP15, FADS3,
CCR2, HOXB6, MOCOS, JCHAIN, FGL2, PIEZO1, ARHGAP45, LMO2, FKBP4, CXCL9, ADGRE5, CAPN1, GRINA, CSGALNACT1, U2SURP, DGKD, NUSAP1, UPF3A, TGFA, ALDH2, CD79A, SEMA3C, MAGEA3, INPP5A, PRKAR2B,
TGFBI, ESYT1, TNC, NEO1, C1S, KMT2A, FADS1, LEF1, LAMA4, ADARB1, C3, TMT1A, GANAB, HMGB1, HOXB7, CALD1, C1R, MAOA, EMP3, PRKACB, ADCY1, SETD5, JMJD6, RBM6, SLC7A1,
CSTA, PCDH9, IFI16, GNAS, RTN1, CHP1, CALR, SSBP2, ID1, MAGEA12, SLC25A13, MGAT4B, EXOC7, HNRNPA0, TGFB1, UCP2, ADCY7, HOXC6, NVL, SERINC5, TM9SF3, ZWINT, GNG11, ATP2A3, CLASP1,
NUP85, LAMB1, VCAN, RARRES1, WT1, SLC20A1, XPO7, PIGB, HTR3A, SH3BGRL, IL7R, TGM2, RUNX1, APLP2, FADS2, ADGRG1, TRIB2, ARGLU1, CREB1, TMEM45A, KCNK3, HOXC4, PTP4A3, KPNB1, DROSHA,
SIGMAR1, EIF5A, DUOX2, CCL19, ZMIZ1, SERPINE2, ADI1, CRISPLD2, CXCL10, RPIA, GDF15, COL6A2, HGSNAT, NBPF10, KAT2B, PIM2, PLAC8, PBX3, TLN1, ST6GALNAC2, LIMCH1, TFPI2, RFX5, SFRP1, SOAT1,
TSPAN8, PAX5, TOMM20, NXN, CUX1, HOXC10, COL14A1, GOLGA8A, AGRN, HMGCS1, EXOSC4, PTK2, SMARCA4, IDE, NAAA, PLOD2, ACTR2, ARID1A, CYP1B1

Down-regulated or lower (248):
ABHD6 ACD ACTA2 ACYP2 ADK AGR2 AGT AGTR1 AHR AK4 ALOX5AP ANOS1 ANXA1 AOC1 AP3S1 APOC1 APOE AQP1 AQP4 AQP9 ARAP2 AREG ARF4 ARHGAP29 ARHGDIB
ARPP19 ASPN ATF3 BAALC BAG3 BAMBI BBOX1 BCL2A1 BMP4 BMP6 CALB1 CAPN6 CARMIL1 CAVIN2 CCDC28A CCL4 CCN1 CCN2 CCND2 CCNG2 CD36 CD55 CD59 CD86 CD93
CDH5 CEACAM6 CGA CHRDL1 CLDN10 CLEC5A CLNS1A CLU COBL COX7A2 COX7A2L CPA3 CPB1 CSRP2 CSTB CTSH CUTA CXCL14 CXCL2 CXCL3 CXCL5 CXCR4 CYP17A1 CYTIP DAPK1
DKK1 DLK1 DMAC2L DNAJC12 DPH2 DPP4 DSP DUSP11 DYNLT1 EAPP ECHDC3 EFHD1 ELF5 EMCN ENO1 ENPP1 ENPP4 ENTPD1 EPCAM ERG F8 FABP4 FAM107A FBP1 FBXL12
FGF9 GAB2 GABARAPL2 GABRP GAPDH GAS1 GCA GM2A GMFB GNA15 GOLGA7 GPM6B GPR37 GSTA1 GTF2B HEY1 HPGD IER5 IFI27 IFI6 IFITM1 IFITM2 IL17RB IL1RN IL33R
INHBB IRF6 ITM2A JADE3 KLK11 KRT19 KRT23 LDB2 LGALS3 LMBRD1 LMCD1 LRRC17 LTF LY86 LYPLA1 MAFF MAP7 MBP MCTP1 MERTK MGAM MGP MGST3 MICAL2 MMP1
MMP12 MMP7 MMP9 MNAT1 MREG MRPL17 MS4A4A MSRA MTUS1 MYL12B MYL6B MYO5C MYO6 MYO7A MYRF NCF2 NDUFAB1 NEBL NOX4 NPR3 NR1H2 NTS OXTR PAH PAK1
PCTP PHKA1 PHLDA1 PLIN2 PLXNC1 PODXL PRG2 PRKCH PSMA6 PTX3 RAB11FIP1 RAB25 RABAC1 RGCC RNASE1 RNH1 RPL26 RPP40 RRAS2 S100A10 S100P SAMSN1 SAT1 SCGB1A1 SCGB2A2
SELE SERPINB5 SH3GLB1 SH3YL1 SHB SIRT3 SLC14A1 SLC17A1 SLC17A3 SLC17A5 SLC6A14 SMYD3 SNRPB SNRPD2 SOX9 SPARCL1 SPP1 SRGN STC2 STK38L STX8 SULT1C2 SYT1 TACSTD2 TCEAL1
TGFBR2 THAP12 THBD THBS2 TKTL1 TM6SF1 TMEM14A TMEM176B TNNT1 TREM1 TRIM13 TSG101 TSPAN13 TSPAN5 UPP1 VAPA VNN1 WIF1 YES1 YIF1A YTHDF1 ZBTB18 ZNF165
